Gene set: Immunoresolving Mediators Support Effective GSE146785 1
Species: Mus musculus
Database: Enrichr library RNAseq Automatic GEO Signatures Mouse
Study: GSE146785
Set type: genes differentially expressed between conditions of a GEO RNA-seq study

Up-regulated or higher (250):
Pcdhb18, Zkscan8, Nsun3, Lipo3, Gm45140, Gm21988, Fam178b, Osbpl7, Qsox1, Gm15459, Carf, Tfr2, Tet1, Adh7, Mmp13, AA986860, Mettl3, Gm45038, Gramd4, Kcnj8, Tmem150a, Nid1, Trpc3, Slitrk6, Ift172,
Cdh19, Garre1, Slc39a9, Fn1, Klk9, Ngfr, Artn, Hdac10, Pcdhga7, Rep15, Sema3f, Cntnap4, Zfp369, Gng12, Gm42878, Smtnl2, Adam23, Tbx3, Rnf44, Entpd2, Leng8, F13a1, Kif1a, Mmp17, Susd2,
Zc3h7a, Stk32a, Srsf5, Stx17, Slc35e1, Kcna1, Aldh1l2, Ddhd2, Kansl3, Zgpat, Krabd3, Acsbg1, Trps1, Gm20605, Kank2, Cbx4, Ttyh1, Afap1, Spata13, Usp35, Slc7a2, C1s1, Prdm15, Sema4f, Gm6483,
Nckap5, Calca, Hectd4, Ids, Zmynd8, Cxcl12, GM42742, Cldn12, Kazn, Zfp599, Glis3, Lrrn4cl, Xpr1, Smad1, Gm7993, Utrn, Cers1, Alg11, Kcne4, Dclk2, Flrt3, Ccl12, Nlgn3, Cstpp1, Mysm1,
Zfp692, Dido1, Cdh11, Gm21092, Slitrk3, Grhl1, Gm43960, Tmem131, Frzb, Hspa1l, 6820431F20Rik, Fam43a, Gm6793, Lrrtm2, Galnt2, Map3k12, Gucy1b1, Itgb8, Ercc6, Golim4, Pdzd2, Ankib1, Kcna2, Gm2606, Gemin4,
Cnot3, Gpr146, Gprin3, Dynlt1-ps1, Pp2d1, Secisbp2l, Cd248, Slco6c1, Phkb, Nhlrc3, Pfkfb3, Mterf2, Fam78b, Abcc5, Zbtb4, Syt12, Mmp19, Papss2, Nkd2, Sla2, Fbxl7, Fsd1l, Col7a1, Tes3-ps, Gm12792,
Rab11b-ps2, Arhgap32, Cnp, Zfp507, Tnfrsf21, Gga3, Tcf7l2, Serpinc1, Pip4p1, Rhov, Adora1, Spred3, Inhba, Fmnl2, Saa3, Vipr1, Lysmd4, Pdzd7, Pygo1, Elp1, Limch1, Gm20517, Lrch3, Atf7ip, Lgr6,
Spaca6, Nkain4, Doc2g, Gjc3, Scn4a, Rpl23a-ps3, Tmt1a3, Kat6a, Pcdhga10, Runx1, Adcy1, Gm26920, Traf6, Fer1l5, Atad2b, Greb1, Tstd2, Pdk1, Arfgap1, Samd4, Mapk1ip1l, Zc3h3, 4930518I15Rik, Galnt4, Abcc9,
B230219D22Rik, Taf9, Ttll4, Cracr2b, Gm5105, Mbp, Nr1d2, Sgpp2, Prg4, Prodh2, Zfp329, Arl5a, Adamtsl3, Gm10097, Sned1, 9930111J21Rik2, Tmem184a, Pogk, Pcdhga8, Gm12258, Btg2, L1cam, Adgrl3, Nalcn, Arid3a,
Chrd, Gtf2e1, Cmya5, Trdc, Fam234b, Loxl2, Coxfa4l2, Rnf38, Ednrb, Crybg3, Gnao1, Pcdh18, Qtrt2, Dmbt1, Gm14416, Csnk1d, Kcna6, 5830417I10Rik, Csmd1, Slc4a8, Morc3, Gpld1, Cadm1, Tmtc1, Gon4l

Down-regulated or lower (250):
Immp1l, Rpl31-ps8, Cfdp1, Haus1, Selenow, Tpt1-ps3, Jtb, Gm4045, Rpl6, Rpl15-ps3, H1f5, Gm15427, Gins1, Tmem170, Ift25, Cenpl, Atp5f1c, Gm10288, Csrp2, Pagr1a, Gm9794, C3ar1, Rps9, Apoo-ps, Tpm3-rs7,
Lars2, Gm12481, Mrpl33, Cox7a2, Ndufs6, Psmb2, Myo1f, Rex1bd, Gm6430, H1f1, Fcgr3, Gm15801, Gm10076, Sh3bgrl3, Eef1akmt1, Atp5mc1, Gm7332, Gm20431, Fkbp3, Rap2c, Ndufc2, Klf4, Med30, Tyrobp, Gm13464,
Rpl35, Gm13394, Zswim7, Kdelr1, Rtraf, C1qb, Gm10175, Tsen15, Sumo1, Uqcr11, Cxcl9, Id1, Rpsa-ps10, Fis1, Clybl, Ccnb2, Ccdc107, H2ac8, Ccdc43, Prdx4, Selp, Gpx1, Taf11, Mrpl27, Vim,
Atp6-ps, Atp5if1, Rpl10-ps3, Zfp85, Npm3, Krtcap2, Ndufb4c, Gm37240, Msra, Dnajc19, Rps13-ps2, Polr2d, Rps3a1, Uqcrq, Serf1, Rps23-ps1, Rps7-ps3, Trappc10, Cenph, Btf3, Gm16378, Rpl36al, GM11518, Mrpl35, Commd1,
Ndufb11, Rpl28-ps1, Smarce1-ps1, Gm6702, Rps24, Mrps6, H4c9, Cdkn2d, Polr2i, Gm13167, Dynlt1f, Cox4i1, Rps27a, Calm1, Rps5, Rpl9, Mrpl34, Hmgcl, Psma7, Ndufa12, Gm10705, Bbof1, Galk2, Rps4x, Lyz2,
D8Ertd738e, Atp5po, Eif3m, Cstb, Gm7334, Ppwd1, Cetn2, Rps7, Elob, Lsm1, Txn1, Washc3, Ly6a, Ubb-ps, Oaz1-ps, Hint1, Gja5, Tmem14c, Rps14, S100a10, Prdx1, Gsto1, Gm10123, Gm13835, Sspo,
Cenpp, Tppp3, Ptges3-ps, Mdh1, Sod1, S100a4, Ddt, Gm6863, Psenen-ps, Commd3, Rps20, Bag1, Gm4149, Ap2s1, Cox8a, Ms4a7, Lrrc4, S100a6, Rpl7, Rpl10a-ps1, Nme2, Gm8783, Prdx2, Emd, Atp6v0e,
Trpv3, Rps11, Cops5, Gm8797, H2az1, Gm14410, Gm10275, Atp5pd, Ndufa11, Rpl24, Lysmd1, Gm15542, Gm6063, Gm7536, Cd93, Pabpc4, Rpl19, Ctss, Gm44973, Rpl22l1, Cox5a, Gm4202, Rpl39-ps1, Hddc2, Mpp7,
Pkig, Sh3tc1, Rpl29, Gm5913, Rplp1, Anxa1, Txndc17, Anxa11, Gpx4, Rpsa, Evi2b, H2bc12, Ndufs8, Gm4332, Gatd3a, Edf1, Mrpl54, Taldo1, Cd151, Rps2, Rps26, Ppib, Rps3a2, Gm10157, Kpna2rt,
Uba52, Rwdd1, Gm10163, Gm10108, Pgam1-ps2, Skp1, Gm14494, Pin4-ps, H4c4, Sco2, Ndufs3, Gm3724, Kdelr2, Rplp2, Uqcr10, Gm15501, Lgals1, Cibar1, Rpl14, Rpl32, Hspa8, Pomp, Ssr4, Ppia, Stx8
